CASC15 experiment 195
Homo sapiens, LncRNA2Target, expression changes after lncRNA knockdown or overexpression

Genes that go up (93):
AGR2 ALKAL2 ANKRD33B AQP5 ARL9 ARMCX2 BACH2 CAMK1D CCND2 CCR6 CD55 CD70 CD82 CD9 CEBPD COL5A1 CTHRC1 CUEDC1 CXXC5 CYTL1 DACT1 DGKE DHRS3 DSC3 EML1
ENG FAM43A FSTL5 GCHFR GUCY1B1 HHEX HS6ST2 HSPB1 ID3 INHBB IQSEC1 IRF8 IRX1 ITM2A JAG1 KLF13 LGALSL LHX2 LITAF LMO2 LRRC14B LST1 LTB LY86 LYN
MAN1C1 MN1 MX1 MYLK MYOCD NAV1 NDFIP2 NPL NPY PALD1 PHACTR1 PLAAT4 PLD4 PROM1 RASD1 RIPOR2 RNF130 SEMA6A SERINC2 SHANK3 SLC16A14 SLC38A1 SLC44A3 SMKR1 SOCS2
SPRY1 SYNGR1 TAFA1 TBC1D10C TENM4 TFPI TLE4 TMEM18 TMEM52 TNF TNFAIP3 TNFRSF1B TRPM2 TSPAN7 UMODL1 ZNF415 ZNF600 ZNF844

Genes that go down (32):
GBA3, SLC7A11, SLC16A11, TSPAN6, HENMT1, SERPINB1, ENOPH1, HTATIP2, PINLYP, PLAC8, CYBB, DCHS1, CMTM2, TNFSF4, IFITM3, DOCK8, RNF175, WT1, LGALS1, TSTD1, GNG12, ITGAM, TFCP2, VAMP8, ALOX5AP,
FAM221A, BSPRY, SERPING1, SLC30A9, SLC51A, SORBS2, PABPC4L
